# LJP006 MCF10A 24H-dasatinib-3.33

Organism: Homo sapiens
Source: Enrichr library LINCS L1000 Chem Pert
Set type: genes differentially expressed after treatment with a drug or compound
Resource: https://clue.io/

Up-regulated or higher (160):
GCNT3 CLIC5 ASS1 MME SPRR1B KLK11 APOD COX7C KLK7 FBLN1 GPX3 PNRC1 WFDC2 SFRP1 H2BC5 HOXA5 LAMP2 SYNE2 FGF9 LTBP3 CDH3 TM7SF2 TST GPR137B RARRES1
IRS2 CPE C1R NFIL3 KLK10 IFITM1 TXNIP FOXO4 CFB P4HTM HERC6 PPIC TSC22D3 OAS1 PYCARD CITED2 RCN1 SERPINB4 DECR1 TRIM22 GRN SLPI H2AC6 CLDN3 TFPI2
GPNMB MSLN MUC1 RGS2 RGS1 SLC24A3 GLRX ABHD11 CYP4B1 CTSK CRYAB LXN NR4A2 CTSD PI3 TNFSF10 XIST SAT1 ZMIZ1 SLC16A7 RTP4 CCN3 CYFIP2 UQCRQ AHNAK2
H2AC25 PRR15L SPINT1 HPGD IFIH1 RFX5 DCN OXR1 CP SLC6A14 IFIT3 NIPSNAP1 TAX1BP1 KLK8 BST2 DSP LGALS3BP DDX17 TSC22D1 ADGRG1 CLDN7 SERPINF1 PDZK1IP1 MUC16 PPL
PLAAT4 SMARCD3 NCK1 ITM2B PROM1 CARMIL1 SOD2 GAS1 SCEL TMPRSS4 KRT23 CA11 RSAD2 BTG1 ISG15 VCAN CAPN1 C3 CD55 IFI6 LY6E S100A4 SCNN1A CD24 KLK6
DEFB1 RASSF2 ORAI3 PFKM PERP PTGDS PAM YPEL5 SLC1A1 CCNG2 C1S ATP5PD KLHL24 NAMPT TRIM29 STS ANXA4 IFITM2 GMPR KYNU ARL6IP5 IFIT1 MMP7 S100A14 CHI3L1
ITFG1 ADGRG2 BCL6 EHF ALOX5AP COX5B IFI27 PRSS8 MSRB1 BBOX1

Down-regulated or lower (73):
ACTN1, ADRB2, ANP32E, ATP1B1, AXL, BLMH, CADM1, CCN1, CDC20, CDC6, CDH2, CEP55, COL4A1, COL4A2, CSE1L, CTNNAL1, DDAH1, DDX3Y, DKK1, DKK3, DLK1, DTL, EIF1AY, ELAPOR1, ELP1,
ETS1, F3, FGFR3, FOSL1, FST, GALNT10, GLIPR1, HHEX, HMGA2, HMGB2, HNRNPD, IGF2BP3, INHBA, KDM5D, KIF4A, LAMA3, MAPRE1, MELK, MYBL2, MYL9, NID1, NRG1, ODC1, P3H2, PBX3,
PMAIP1, POPDC3, PTHLH, RCAN1, RPS4Y1, SATB1, SCML1, SERPINA1, SERPINE1, SKP2, SLC25A13, SMC4, SUV39H1, TACC3, TAGLN, TFF1, THBS1, TPX2, TRIP13, TUBB, UAP1, WSB2, ZC3H14
